Organism: Homo sapiens
Source: Enrichr library LINCS L1000 Chem Pert
Set type: genes differentially expressed after treatment with a drug or compound
Resource: https://clue.io/

Up-regulated or higher (40):
- KLHL21 (kelch like family member 21)
- HEXIM1 (HEXIM P-TEFb complex subunit 1)
- ZNF586 (zinc finger protein 586)
- CDT1 (chromatin licensing and DNA replication factor 1)
- NREP (neuronal regeneration related protein)
- PROM1 (prominin 1)
- CLU (clusterin)
- ADAMTS2 (ADAM metallopeptidase with thrombospondin type 1 motif 2)
- AURKA (aurora kinase A)
- MIA2 (MIA SH3 domain ER export factor 2)
- COQ8A (coenzyme Q8A)
- COL19A1 (collagen type XIX alpha 1 chain)
- PHGDH (phosphoglycerate dehydrogenase)
- ADH5 (alcohol dehydrogenase 5 (class III), chi polypeptide)
- TIMELESS (timeless circadian regulator)
- HSP90B1 (heat shock protein 90 beta family member 1)
- KCTD5 (potassium channel tetramerization domain containing 5)
- FNBP1 (formin binding protein 1)
- CRISP3 (cysteine rich secretory protein 3)
- RRAGA (Ras related GTP binding A)
- CYP51A1 (cytochrome P450 family 51 subfamily A member 1)
- GTF2E2 (general transcription factor IIE subunit 2)
- PTK2B (protein tyrosine kinase 2 beta)
- IL12A (interleukin 12A)
- DICER1 (dicer 1, ribonuclease III)
- STIMATE (STIM activating enhancer)
- IGHM (immunoglobulin heavy constant mu)
- RETREG2 (reticulophagy regulator family member 2)
- MELK (maternal embryonic leucine zipper kinase)
- RPL39L (ribosomal protein L39 like)
- CETN2 (centrin 2)
- TPI1 (triosephosphate isomerase 1)
- ISYNA1 (inositol-3-phosphate synthase 1)
- HSPH1 (heat shock protein family H (Hsp110) member 1)
- REG1CP (regenerating family member 1 gamma, pseudogene)
- ENSA (endosulfine alpha)
- CEP68 (centrosomal protein 68)
- IGFBP1 (insulin like growth factor binding protein 1)
- BSPRY (B-box and SPRY domain containing)
- GOLGA1 (golgin A1)

Down-regulated or lower (34):
DLEC1 ZNF821 DNAL4 CARD10 LOC400084 RAB3GAP2 SPAG7 CARMIL1 KRT31 BCAR3 GZMK CMAS DRD1 HUS1 NR3C1 ZNF91 ZNF862 ACSBG1 EPB41L1 APEH IFNA2 NPR2 SDHB BMP7 SYK
ASMT AMDHD2 CHN2 REX1BD PROS1 CREB1 ZNF83 EMC7 GJB3

Gene list: CPC012 A549 6H-geldanamycin-10.0
